Gene list: GP-1a
Species: Homo sapiens
Database: Enrichr library LINCS L1000 Chem Pert Consensus Sigs
Set type: genes differentially expressed after treatment with a drug or compound
Resource: https://maayanlab.cloud/sigcom-lincs/#/Download

Up-regulated or higher (248):
A2M, ABCB6, ABCC3, ACADVL, ADAP2, AGR2, AHNAK2, AKR1B10, ALAS1, ALAS2, ALB, AMIGO2, ANKRD11, AP2A2, AREG, ARG1, ARPC4, ASS1, ATP10B, ATR, AUH, AZGP1, BCL2L1, BEX3, BLVRB,
BPHL, C1QA, C1QB, C2, C5, C5AR1, CAB39, CALML3, CALML5, CAT, CCND3, CD151, CD36, CDH1, CDSN, CEACAM5, CEACAM6, CEMIP2, CENPE, CHAC1, COL3A1, COL4A1, COL6A1, CP, CRABP1,
CRABP2, CRHBP, CSNK2B, CTH, CXCL14, CYFIP1, CYP1A2, CYP26B1, CYP2A6, CYP4F3, DBN1, DCHS1, DCLK1, DDIT4, DDR1, DDX41, DLK1, DMTN, DNAJA3, DNAJB6, DNAJC12, DNASE1L3, DSC1, DSP, DYNC1LI2,
E2F2, EIF6, ELOVL2, EPB41L3, EPCAM, EREG, F12, FABP1, FABP4, FCGBP, FKBP9, FLG, FRZB, G0S2, GADD45A, GAL, GDF15, GGH, GPX2, GPX3, GRP, GSTT1, HAL, HBD, HEATR1,
HLA-DQA1, HMGCS2, HNRNPAB, IFITM2, IFITM3, IFRD2, IGFBP1, IGFBP4, IGFBP5, IL1B, IL32, IL6R, INHBE, ITIH3, JAG1, KANK1, KAZN, KCNE4, KRT1, KRT16, KRT2, KRT23, LCE2B, LGALS3BP, LGALS4,
LIPG, LPAR2, LRIG1, LYPD1, LYZ, MAST2, MBL2, MBP, MEOX1, MFHAS1, MGAT4B, MICAL2, MINPP1, MMP3, MOCOS, MPPED2, MSH6, MUC16, MYC, MYL4, MYO5C, NES, NHP2, NID1, NID2,
NOP16, NPTX1, NPTX2, NPY1R, NQO2, NUP210, OASL, OLFM1, PCDH17, PCDH9, PCK1, PDGFA, PFN1, PGAM1, PGLS, PHLDA1, PHLDA2, PI3, PIK3C2B, PIPOX, PITPNB, PKP3, PLBD1, PPIF, PRDX2,
PRKAR1B, PRKAR2B, PRMT3, PRSS8, PSMD2, PSMF1, PTCH1, PTGER3, PTPRC, PUS7, PYGB, RETREG3, REXO2, RFC5, RGS5, RNASE1, RRP12, RTN1, RUNX1T1, RXYLT1, S100A7, S100P, SEC16A, SELENOP, SEMA4C,
SEMA5A, SERPINB1, SERPINB4, SFN, SLC25A15, SLC39A14, SLC67A1, SLCO2B1, SLCO4A1, SNCA, SNX7, SORBS1, SOX11, SPARCL1, SPRR2B, ST6GAL1, STARD7, STC2, STEAP3, SYBU, TCTA, TFR2, TGFBI, TMEM176A, TMEM176B,
TMEM45A, TNC, TNFRSF21, TNPO2, TOM1L1, TP53, TPD52L2, TRIM14, TSPAN12, TSPAN4, TUBA4A, TUBB2A, TUBB2B, TUBB3, TUBB4B, TXNDC9, UCP2, VDAC1, WDR45, WFS1, WSB2, WT1, ZCCHC8

Down-regulated or lower (244):
GNPTAB, MEIS2, RCAN1, SFTPD, SELL, CCR7, DUSP10, CLDN8, MYOT, SINHCAF, PDP1, SNAP25, LOX, PMAIP1, MAOA, PPP1R3C, SFTPB, GLUL, STX3, EFEMP1, GNA15, EMX2, NDRG1, LEPR, LIMA1,
FAIM, GALNT12, MID1, B4GALT6, SOD1, RAP1GDS1, PRKCH, ADD3, PKP4, LAMP5, MAL, FAS, SLC1A1, CHEK1, RADX, GSTM3, HNRNPA0, SCPEP1, ERAP2, CXCL2, SYNJ2, SFTPC, PROM1, CD40, ST3GAL5,
CAPN3, TWSG1, ARL6IP5, CAPG, NPC2, SLC14A1, RARRES1, DENND2D, GJA1, NCF2, KCNJ15, FGFR3, AKR1C3, PGGHG, RAB23, INHBA, HSD11B1, CHN2, NPR3, NXN, ALCAM, TCFL5, LMCD1, LTBP2, MBD2,
APH1A, PCP4, MED6, NR3C1, KDM3A, HOXA11, BMP4, MED28, CTSH, DHRS2, ANOS1, ZNF227, SMYD3, TFEC, CCN1, TRAM1, PPP3CA, ENPP2, NR1D2, DKK1, BAG2, RAC2, UTRN, NT5E, HSP90AA1,
CTSZ, DENND1B, MEX3D, TPM2, RANBP9, USP46, COBLL1, FAF1, CCDC85B, RNF146, SIK1, RPS6KA2, SULF1, FOXD1, SLC15A2, CCL2, PEA15, SRC, GALNT7, HSPA4, NREP, PHKA1, BAMBI, HMGN1, BTG2,
FBXL7, HOXA10, PLA2G4A, MED21, HERPUD1, CCN2, GATA6, LSS, ARHGEF3, WDR7, SERTAD2, METRN, MCTP1, FERMT2, OLFM4, PLCB1, RGCC, S100A8, MAP7, INSIG1, LPXN, FOXN3, FASN, MNAT1, STAR,
STK38L, DYRK3, OPTN, PTPRM, ADAMTS1, LTF, UVRAG, GADD45B, TMPRSS3, COMMD10, RAB11FIP2, TACC1, ATXN1, TAF9B, SLC2A5, MDFIC, SLC4A4, CTNNAL1, GPHN, GALNT3, MAPKAPK2, SGCB, NCAPD2, ITPR1, ABHD4,
ADAM10, UQCRH, SERPINA3, QDPR, MAP3K5, SMAD6, REL, CNOT4, MEF2C, ZFP36L2, SPOCK1, TCEAL1, ID3, DCXR, BHLHE41, PSMD10, PTGER4, GLIPR1, SFRP4, TKTL1, MAGEA3, SCARB2, CAMK2N1, MSMB, ADAM28,
ZDHHC11, SYT1, RGS10, TIMM22, ZNF652, GAS6, TP63, DRAM1, AAMDC, CYP1B1, KRT13, CDC42EP3, RAB29, SLFN12, BAX, MAGEB2, FZD6, MAGEA6, TPD52L1, TACSTD2, BAG3, IVNS1ABP, MAMLD1, SMAD4, DMBT1,
CEP70, SLC47A1, DNTT, AP1S1, MMP7, NXT2, ACKR3, CEMIP, PAK1, CRYAB, CHKA, RAB33A, NRGN, LITAF, SCGB1A1, CHRDL1, ACLY, DLST, SOX4
